Cell-essential genes in HuH-7
Homo sapiens, BioGRID ORCS

A genome-wide CRISPR knockout screen was performed to identify context-essential genes within a cell line and core essential genes across five cell lines.

Cells: HuH-7 (Hepatoma Cell Line)
Setup: Timecourse, 15 Doublings
Phenotype: cell proliferation
Library: Toronto Knockout version 3 (TKOv3) (CRISPRn, knockout, Cas9)
Format: Pool, positive selection
Genes scored: 18052
Analysis: BAGEL
Hit criterion: Score.1 (Bayes Factor) > 5.0 AND Score.2 (FDR) < 0.05
Study: Chan K (2022), PMID 36597481

Hits (2093):
NUP93, SF3B3, PSMB7, RPP21, ALDOA, WDR74, DHX9, SSU72, DKC1, NXF1, ARF4, TUBB, PPP4C, RPL14, NLE1, PCBP1, PTPA, POLR3H, POLR2L, PPP6C, BUB3, LONP1, CIAO2B, LRR1, RPS11,
POLR1B, CHORDC1, RAN, GPN3, EXOSC5, RRM1, DDX51, EIF3F, HSPA9, POLR3B, TMEM151A, HSPA5, WDR33, NOP16, HSPA8, SF3B4, URB1, CDK1, SMU1, ENO1, ATP2A2, RPL8, INTS6, DNAJC9, GUK1,
NAA25, WDR43, PES1, MTCH2, RUVBL1, RPL36, PRPF38A, UTP4, YARS1, ZNF407, FTSJ3, SLC35B1, THOC3, RBM17, RCL1, ATP5F1A, POLR2I, MARS2, PSMA6, HYPK, EIF3A, HNRNPK, QRSL1, RABGGTB, DOLK,
TONSL, EIF3G, EFL1, EIF3E, PSMD4, RACK1, PHB2, GPN2, EXOSC7, SNW1, RPA2, SF3A3, CCT2, NEDD1, RBM25, MRPL53, HMGCS1, UTP6, ALG1, NGDN, EIF3I, INTS11, TPT1, ELP5, NOC4L,
VARS2, CKAP5, CDC45, COPA, PLK1, POLR2H, EIF3D, OGT, CCT3, HEMK2, PSMG3, MRPL34, MRPS34, RHOD, ATP6V0E1, POLR3C, DBR1, FXN, GET1, LIN28B, PELI3, CPSF1, NPLOC4, PMPCA, ATP5F1B,
ACTR2, COX5A, ALG2, SPOUT1, NME6, LRFN4, DHX15, CEBPZ, IMP3, DDX55, RPS5, FBL, PTPMT1, CCND1, PSMA3, LYRM4, MRPL57, COX7C, RNMT, POLR2C, RPL12, OSBP, TEFM, RPL11, HINFP,
PSMC1, TRAPPC11, SAMM50, MRPL15, PREB, RPS3, RANGAP1, RPS2, TRAPPC1, NUP85, BANF1, CSNK2B, RFC3, SARS1, HECTD1, PARS2, RRP1, CENPN, THOC7, PPP1CA, DHX37, GNL3, POLE2, ATP6V0C, RPLP0,
RPE, ACTR10, TXNL4A, TSR1, TBCB, CENATAC, NDUFS1, MRPL45, TBCA, TIMM10, PSMC6, NVL, BBS1, PSMD13, PSMA5, CCT5, TSFM, EIF4A3, MRPL13, MRPL44, LTO1, ACY3, SUPT6H, RAD1, RTCB,
PRPF8, TIMM44, POLR2G, HEATR1, TBCC, RPP40, POLR1C, POLR3A, COX5B, NXT1, CFAP298, DRD5, IMP4, ELP6, COPS6, DYNC1I2, ANKLE2, PSMD14, RPL18, PC, PSMA4, CCNA2, SF3B1, GEMIN5, SART3,
NIP7, RIOK1, VHL, MRPL28, DDX23, PTPN23, LSM7, CDK7, EGLN1, THOC2, RPS9, ABCE1, KIF11, PTPRCAP, RFC5, LARS1, ISG20L2, PSMB2, CDC73, ELP4, CDC123, NDUFA13, NOL6, CENPM, CTR9,
ELL, CIAO1, MOCS3, PDCD11, MRPS18C, CCDC87, YIF1A, GRPEL1, CWC22, TIMM13, KPNB1, PRMT5, TMED2, EWSR1, PSMB4, NUP133, ATP6V1B2, CHMP2A, CNIH2, RPL35, HAUS6, PRMT1, HDAC3, TACC3, MTOR,
RPSA, MED14, HAUS4, POLR1A, POLA2, NUP155, CDK2AP2, ATP5PO, DDX46, GEMIN7, SYT12, SNRPA1, KDM2A, SMC4, NAA38, NHP2, EIF1AD, TRAIP, NUDT21, SDE2, GINS3, TBCD, COQ4, PRPF4, SMNDC1,
ILF2, GLE1, TSEN54, SPC25, NOB1, AFG2A, DCTN2, EIF3M, SUPV3L1, HTRA2, NDUFB10, LSM2, CTCF, HAUS3, EEF1G, LUC7L3, RIOK2, GRK2, TUT1, UQCRFS1, SBDS, CDK9, NUDC, IGBP1, EAF1,
DTL, GARS1, VARS1, ADSL, KANSL2, DMAP1, GPN1, ZDHHC24, MTG2, CHAF1A, RCE1, CCNH, NAA50, DPAGT1, CSE1L, ACTR3, RNGTT, CDC6, MTREX, CDK4, CCT6A, ARCN1, EIF2S3, MRPS16, MPHOSPH10,
RPS16, UBA5, ILF3, CHKA, NUP50, RPN1, PSMD2, ANAPC5, COQ2, NDUFA11, PSMB5, FARS2, ANAPC1, NUP98, RPL38, PSMD11, RCC1L, NAA10, RBM14, AATF, ARL2, SKA2, SMC3, SS18L2, GEMIN8,
ANAPC11, TWNK, POLD3, PTCD3, ELOB, TFAM, SRP19, SNRNP27, DTD2, TUBGCP4, WEE1, POLR3K, MOGS, SOX9, MYC, CDIPT, CCT8, PSMC5, ZBTB11, TPR, VMA22, SLC29A2, CTSF, TMEM258, NUBPL,
POLR2E, TAF8, MRPL12, MRPS11, CDC5L, EXOSC4, LAS1L, SNU13, LARS2, ATP6V1D, DHDDS, POLR1G, NOL9, TARDBP, CCT7, RPP14, ALYREF, NUF2, CNOT3, PSMD3, NUP205, EXOSC3, HSPA14, MRPL41, UBE2L6,
TIPRL, IBA57, UBA3, CDK11A, DDX56, GTF3C5, RIN1, PPP1R12A, KARS1, YRDC, TOP2A, RPF1, GTF2A2, CABP2, COA6, VCP, AASDHPPT, NOP9, NUP58, ETF1, CTDNEP1, UQCRC1, RPL23, MRPS14, FCGR1A,
CDT1, WAPL, SRSF1, AP2S1, LAGE3, KRR1, DAP3, MRPL14, PPP2R3C, POLG2, RAB1B, PCNA, SACM1L, CSTF1, RPL18A, ATP6V1A, DDX59, RPLP2, TCP1, GMPPB, NOP58, NUDCD3, TICRR, RPL10A, POLR2D,
XPO1, LSM3, EIF2B1, WDR1, WDR77, HUS1, RRP7A, CHML, DARS1, CHAF1B, POP5, PRIM1, SLC25A28, CCDC86, SMARCD1, CENPW, IPO13, TAF7, MTFMT, MRPL33, PSMA2, QARS1, STRN3, RPF2, TMX2,
EIF2B5, SSRP1, CDCA8, CPSF4, SNRPD2, MRPL38, MSTO1, PFN1, POLD2, SRSF3, PRPF19, NDUFB7, MTPAP, PUF60, CHCHD4, MRPL21, UTP20, VMP1, IMPDH2, CIAO3, YEATS4, PNPT1, RPS19, TUFM, DDX54,
PDCD6IP, NAE1, DDX10, THG1L, ZBTB35, SF1, WDR82, YPEL4, BYSL, TEX10, EXOC4, NCAPH, NOP2, DDOST, SAE1, PSMD7, UFSP2, C11orf86, MARS1, SNAPC3, BUB1B, GSTP1, UTP3, CCT4, PRPF38B,
PSMD12, ZNHIT3, NDUFS2, NARS1, THAP12, RFT1, NDUFB11, PSMG1, SYS1, BRMS1, AARS1, NDUFC1, RBBP5, PSMA1, RPL7, COASY, DNAAF10, COX15, SYMPK, GRB2, GET3, POP7, SRP14, RPL3, TBL3,
HSF1, EIF3B, WDR18, AFG2B, PSMB1, ZNF207, MCM3AP, MRPS23, MAT2A, CEBPA, RUVBL2, GTF3C1, POLD4, DDB1, NDC80, TPX2, ZNF574, RTF1, WDR7, TOMM40, FAU, KLC2, TCOF1, DDX21, POLR1D,
TUBGCP3, PLK4, SUPT16H, NCAPD2, YY1, MCMBP, NDOR1, CSTF3, NELFB, FDXR, RPP30, NUP62, BPTF, MRPS24, WDR25, TRMT112, POLRMT, NIPBL, PDAP1, CYC1, RPS23, MAD2L2, BUD31, HEATR5A, METTL1,
MTX1, TRIM37, AKIRIN2, MRPS7, CDC23, INTS4, CENPI, HSCB, PRPS1, EIF5B, INTS15, ACTR6, MRPL10, SNRPD1, MECR, KIF23, COPB2, TIMM50, EXOSC2, DHPS, RBM4B, VPS52, GINS2, B4GAT1, RPS19BP1,
RBM48, DHX33, EXOSC9, CALR, ARHGAP5, UBAP1, POLR2B, HARS2, SEM1, CD248, DDX41, TEDC1, COG8, MRPL35, CUL3, ERCC2, ATP6V0B, SETD2, GNL2, HGS, OXA1L, CLP1, ACLY, TUBGCP2, AURKA,
UTP23, DHX8, ABT1, NDUFAB1, U2AF1, TBC1D10B, TPI1, CIP2A, YAE1, SRSF7, XRCC5, RMP64, POLR1H, NAA20, MCTS1, KANSL3, DDX11, ESPL1, TNPO1, SKIC8, SAP130, HMGCR, ZNF217, PPP1CB, RAE1,
COX10, WDR75, MED17, RPA1, PSMC3, NAA30, LIAS, NOL11, TIMELESS, PCID2, PRPF40A, WDR12, FDX2, RACGAP1, LAMTOR5, KLB, DUT, HNRNPU, NSMCE3, EFTUD2, SPATA31D1, ERH, ACTB, HHEX, NDUFAF3,
NCAPG2, PNN, SCAP, DCTN5, PELO, SCFD1, NCOA6, WARS2, PSMD6, CDK12, PPP1R8, DNAJC17, CDCA5, EIF4G1, MIS18BP1, KIF2C, TAF1C, RTEL1, TKT, CHMP5, POLR2F, FASN, HTATSF1, TUBD1, TIMM29,
PSMC2, DBF4, MFAP1, BRAP, METTL3, SKA1, MED12, ZNHIT2, RAD9A, RPS14, NSF, CDC37, MRPS31, MRPL37, MRPL39, BUD23, DPY30, RMP24, TIMM23, UBE2I, MAK16, SOD1, INTS9, HAUS1, RAD17,
DCTN3, EIF1AX, AURKB, GAPDH, SNRNP200, ARF1, DDX6, HYOU1, NOP56, THOC5, ZCCHC9, DDX3X, RNH1, SF3A2, MCRS1, ALG13, MED25, BRF1, EIF2B2, MED11, ZFR, BOP1, RPL27A, MRPL22, NAT10,
CDC20, SAP18, EIF2S1, RTN4RL2, NPAT, MST1, BCS1L, PDRG1, DNLZ, LSM6, CDC27, COPB1, FARSA, NAPA, MRPS18B, CS, POLE, COCH, MRPL11, PSMD1, CHERP, CPSF3, CPSF2, NDUFS3, AFG3L2,
GTPBP10, HAUS8, PAIP1, PMVK, BTBD18, PWP2, ECT2, NDUFB9, GCN1, THOC1, SKA3, DNAJA3, SMG7, CDC40, ATP5F1D, ECD, RNF40, ABCB7, KNTC1, RPL35A, MRPS6, KEAP1, DIS3, PPA1, LETM1,
PSMC4, FEN1, VPS28, FNTB, RNPC3, MICOS13, SOD2, NACA, SNUPN, SCO2, XRN1, UQCRH, NAA15, GNB1L, NOL7, NRF1, MVD, RABGGTA, PAXBP1, PCF11, WBP11, ANAPC4, RRM2, XRCC6, KTI12,
DOHH, SPCS2, CLASRP, ZZZ3, EEF1A1, UBTF, ATP6AP2, TRAPPC4, NUDT8, INCENP, GTF2A1, RAD21, SRSF2, EIF4E, SF3B5, DDX49, COA3, VPS29, IARS1, GABPA, KAT8, RPAP1, SSH3, INTS5, NDUFS8,
NOP53, HNRNPL, AURKAIP1, MRPS30, DDX24, PGD, PCBP2, TTC27, CDC26, MCM5, ALG11, EXOSC8, DPF2, ROMO1, RFX7, PRELID3B, MBTPS1, RRP9, DTYMK, KANSL1, ATP6V1G1, NUMA1, MRPS12, TRRAP, GMPS,
NHLRC2, DGCR8, ARPC4, PROX1, NUP43, UTP15, RFC2, PYROXD1, WAC, HAUS5, KAT2A, YTHDC1, CHEK1, RBBP4, ATP6V0D1, COPS5, TUBE1, OIP5, SRBD1, SMG5, ATP6V1F, SPCS3, TOMM22, NELFA, HM13,
RPS8, PITPNM1, HARS1, CLTC, WDR46, CMPK1, RNF20, PDCD7, PXN, STAG2, LRPPRC, NCBP1, MON2, CDC16, SLU7, MIPEP, RCC1, SEC61B, URB2, NARS2, RAD51D, BCCIP, INTS2, PKMYT1, PET117,
UROD, UBA1, COPE, NUTF2, STAC3, MEF2B, TRIM71, INTS8, RRP12, FKBP6, CDC7, ICE2, RPA3, PFDN2, SELENOH, VIRMA, SMC2, SUGT1, TUBG1, DNTTIP2, NUFIP1, PI4KA, SMG6, GTF2H4, CENPO,
ZRSR2, WDR5, RPL28, DNAAF5, UPF2, EXOC3, PAFAH1B1, RPL27, SUPT4H1, RPL13, RPL30, RPS15A, RPL31, BHLHA15, DDX18, MTIF2, SEC16A, ORC6, RPN2, TOP1, PPP6R3, BRD9, YJU2, FBXW11, TRUB2,
METTL16, SNRNP70, ODR4, PPP1R11, NOLC1, CRCP, LINC02875, COX11, POLR1E, MRPS21, TIMMDC1, TAF5, NOL12, SAP30BP, UFL1, TEKT4, MEPCE, PSMA7, UBL5, GPS1, COA5, RPL13A, TRMT5, SERPINB6, RPLP1,
YBEY, DDN, RPL7A, DCAF13, RPP25L, ZNF830, HNRNPH1, MCM4, TRAPPC3, SLC7A6OS, SHQ1, NCKAP1, CTPS1, USP5, TAF6, MRPL4, IPO11, C1QBP, NDUFAF1, JMJD6, TINF2, WDR4, RRS1, IPO7, GTPBP8,
BAK1, TOP3A, ELP1, RFC4, UBE2M, PDCD5, DLD, MRPL51, GRSF1, THAP1, AHCYL1, EIF2B3, NSUN5, HSD17B10, GPI, PSMD8, ALDH3B2, NCF1, SBNO1, RPS18, GTF3C3, NGLY1, ARGLU1, SLC25A33, CTNNBL1,
RRN3, ACAD9, TADA2A, FGF19, SYVN1, CEP55, UBE2O, CENPP, NFYB, CNOT9, ARMC7, LSM5, TDG, TUBGCP5, NUBP1, CABP4, SNAPC2, NDUFB6, TBX10, NUP88, CHD8, RPS13, MRPL3, COQ6, SFSWAP,
ANAPC2, GGPS1, NMT1, PPIL4, PABPN1, NSMCE1, RBX1, INTS10, HEATR3, DAD1, GPX4, TTI1, COPZ1, VKORC1L1, CENPC, NDUFB8, NOP14, USPL1, NFS1, TFB2M, SLC25A3, MPV17, NDUFA6, GTPBP4, SDAD1,
SETD1A, HIGD2A, MED18, RPTOR, CWC25, TARS1, DRAP1, ISCA2, UQCRC2, COPS4, FAM106A, DDI2, TOP6BL, MASTL, RPIA, SART1, CARS2, MTRFR, COA7, UTP14A, EXOSC6, CEP57, AP2M1, TRMT61A, RTTN,
XRN2, ASNS, KIF18A, UQCRQ, PSMB3, EIF6, AHCY, MRPL24, BRCA1, KIN, SUDS3, CLNS1A, GTF2H3, RNPS1, SP2, RNF113A, YKT6, RPL4, LARP4, SIN3A, EXOSC10, PLRG1, PFDN6, MRPL2, MRPL50,
G2E3, DDX39B, RAD51, NOPCHAP1, RPL37A, POLR3E, YARS2, TMEM134, PPP1R35, ATP5PB, SF3A1, NAA35, MED20, WDHD1, ELP3, NUP188, CFDP1, NUDT4, EARS2, PGK1, GLRX5, SLC39A7, SEC63, BRK1, GTF2B,
BRI3, XPOT, SEC61A1, MRPS10, HSP90B1, GATAD2A, ERCC3, CDC42, ZWINT, COX4I1, STRAP, UBA52, MOB4, GAK, EXOC5, CCNB1, SON, RNF8, TCIRG1, NEK1, PELP1, PAF1, RBM39, CACTIN, MTG1,
HIC2, GSPT1, CARNS1, GABPB1, STIL, LIN7C, DR1, TSEN2, MZT2B, PDSS2, SMG1, PMPCB, CCNK, MAX, LIMS1, PDSS1, EP400P1, COP1, MRGPRD, CFAP410, CHMP4B, ANKRD49, TOPBP1, ANKRD52, ACTL6A,
MRPL47, LEO1, SNRPB, MAD2L1BP, SLC33A1, TSLIG3B, PHAX, NDUFS5, GAR1, SRRT, VPS72, MCM3, SNAPC4, KHSRP, MRPL48, NSUN4, RSRC2, PRPF31, CFL1, NOM1, SLC43A1, NOL10, ZBTB45, TMED10, PPIH,
SPDL1, CLEC3B, TBP, RNASEH2A, WBP1, UTP11, BRF2, TSEN34, MTBP, PKM, MCM2, TRIT1, TMEM132A, DCTN6, RAC1, CENPH, U2SURP, TAF2, PRKD1, PLA2G12A, TTC1, MNAT1, MED21, POC1A, CUL2,
GLRX3, TYMS, NUP214, MZT1, DDX52, ZDHHC5, LSM12, HK2, MCM6, DIMT1, CHCHD1, VPS37A, FRS2, FBXO5, EIF4B, USH1G, UBE2C, RPUSD3, NDUFA2, RPUSD4, NPAS4, POLQ, TOMM70, TRIM43, ATP6V1H,
USP39, PGS1, PPIL2, NAPG, PSMD9, U2AF2, HSD17B12, ACTL10, GADD45GIP1, DDX27, ESPN, PARL, PSMB6, ERAL1, VPS18, PWP1, RBFA, PDCD2, GALNT6, MRPL19, MRPS18A, NFU1, TAF11, CUL1, SF3B2,
RRP36, XPO5, SKP1, CENPK, TRAPPC8, SRSF11, DHFR, REXO1, GEMIN4, PRADC1, PRORP, MXRA7, USE1, GOSR2, PIK3C3, GPKOW, MMS22L, MAU2, SDHAF2, DSCC1, TOE1, RPL10, SPTBN2, SARS2, EIF2AK4,
TANGO6, UXT, NUCLEOLIN, UBA2, GRWD1, ARID3A, MRM2, TAF1B, FARSB, CDK5RAP3, C1D, ELAC2, PSMG4, NDUFA10, AAMP, MFN2, NDUFB4, MED1, NFYC, NEDD8, TLCD1, ELP2, ARMC5, CARM1, UNC50,
MRPS9, BRD8, RNASEK, ANP32B, SRPRB, SRP68, RSAD1, VPS25, IWS1, GTF2H1, CFAP20, MED7, KLF16, TXN2, BTAF1, COX6B1, FCF1, ZC3H8, WARS1, FAIM2, OTOP1, NDUFA9, SUGP2, DNAJC11, PPRC1,
C9orf78, GTF2E2, MRPS22, TSR2, MED30, VMA21, ARMC6, KMT5B, TSLIG1, GFM1, NDUFAF8, PLAAT5, ASH2L, CFAP97, RBM22, LSG1, XPA, RBBP6, OPA1, GFPT1, QRICH1, INO80B, CTU2, DDX5, MTRF1L,
CDAN1, SMC1A, MRPS26, RBM19, KPNA2, ATP6AP1, SLC25A26, ACR, SPC24, PAK1IP1, TBCE, PDPK1, PPP1R15B, GATC, ATL3, CEP250, MED19, IQGAP3, TMEM161A, MTHFD1, ATP6V1C1, PRKRIP1, ZPR1, DHX16, VPS13D,
TAF10, CD8B, DDX20, MEX3A, CIRSR, OSGEP, API5, TFB1M, SSBP4, NR2C2AP, CINP, ACO2, TAF1D, POLA1, MYLK2, METTL14, NRDE2, CENPT, ZBTB39, WDR70, PLAAT3, IMMT, PRP4K, PRPF3, EIF5A,
UTP25, COQ5, EIF5, BANP, EIF2B4, BRIX1, MORN3, EIF2S2, COPS8, SRF, MRPS28, DPM2, IPO9, INHBE, UBE2S, GTF2F2, SUGP1, COPS2, EEFSEC, COPG1, LDHA, MALL, EXOC2, NDUFB2, TIMM22,
MYH7B, CCDC144A, YLPM1, SDHB, HEXIM1, FGFR4, GANAB, DNA2, DNM2, DARS2, ACTR1A, DPH1, CMTR1, DSN1, DDX28, NOC2L, SLC30A9, TM6SF2, CSNK1A1, PA2G4, SARNP, PAICS, SRRM1, IPO5, SLC5A12,
HAUS2, KRTCAP2, CD300LG, SRP9, MRPL17, GJC3, CYP27C1, PPAT, NKAP, MAD2L1, ATP1A1, MYBL2, MARCHF9, MRPL16, FOXRED1, MBLAC1, RCOR1, UPK3BL1, DYNLRB1, ATP6V1E1, TROAP, HNF4A, CYB561A3, ZC3H10, UBR4,
NUP153, THOC6, PPIE, APEX2, CPSF6, COPS3, SRFBP1, CIAPIN1, UTP18, RPL9, SNRPE, RPL34, RPL15, TXN, RPS4X, RPL32, EIF3H, RPL39, UQCRB, ISCA1, NUS1, METTL17, SEPSECS, KAT5, ANLN,
DNM1, BORCS8, SCYL1, CDC25A, BIRC5, VPS33A, MIB1, NCBP2, BCL2L1, RPS25, GPATCH1, GBF1, RHOF, C19orf53, DNAJC21, CMTM6, RANBP1, ATP5PD, MVK, ZC3H11A, ARL6IP6, PYURF, INTS1, CENPA, ATIC,
RTN4IP1, PPIB, TTC7A, SNRPF, OTUD5, LSM10, SNRPD3, RARS2, DHX29, GNL3L, DICER1, CPSF7, DLST, PPP4R1, LIN52, BUB1, BRD4, CTDSPL2, WDR36, MRPS2, MRPS5, GTF2I, DGUOK, CHCHD3, MYO1H,
HIP1R, NELFCD, RPP38, MRPL18, CYP27B1, RPL19, IQSEC1, RRP15, ATP23, E2F1, TSPAN31, ZNF85, ZW10, CWF19L2, NDUFA1, ZNF101, GTF3C2, TAF3, AQR, EXOSC1, CYB5R4, GLTP, TAF13, TBKBP1, SPTLC1,
RBMX, PCM1, SLC25A1, HOMER3, SLBP, NKTR, ORC2, DIABLO, NCAPG, BMS1, UFC1, MYBBP1A, LSM11, LAMTOR4, TLN1, PNO1, KIF2A, COX14, RANBP2, PPP1R2, VPS54, DHX30, RPS27A, KIF15, MED31,
ZC3H18, LTV1, MRPL36, GALK1, EEF2, RPL5, DPH5, ARF3, ZNF510, SLC31A1, MRPL9, MALSU1, TTI2, PTBP1, CD63, ATP5F1C, IGF2BP1, NR2C2, HUWE1, KMT5A, ACTG1, NDUFAF5, GATB, PSTK, PTAR1,
MED6, TBC1D10C, TGOLN2, TMEM131, TTK, MCAT, KIF14, MVB12A, CCS, ATF4, DYNC1H1, PPHLN1, PAXIP1, MRPL43, PHF5A, EPRS1, CLPB, HIGD2B, BBLN, ZNF479, EIF3J, NCOA4, TUBA1C, ABCF1, SRPRA,
SCAF4, REV3L, DEXI, OGDH, EBNA1BP2, NUAK1, RPS3A, BARD1, NR6A1, MRPL27, SNRNP35, TESMIN, NDUFV2, GPS2, COXFA4L2, GEMIN2, STARD7, PTCH1, RAD51C, SRCAP, CDK2AP1, ISCU, PNKP, SEPHS1, WDR55,
ZNF777, PTGES2, MIS12, PHB1, PATL1, NMD3, ZNF622, RNASEH1, NAF1, BCAS2, PRC1, NUP54, TRNT1, PMF1, ATR, FDPS, TMEM109, FIP1L1, MRPL42, CHTF8, SCYL2, DCTN1, SRP54, TIPIN, CBLL1,
DDX42, TELO2, DEPDC1, IHO1, MIS18A, NUP160, DMAC1, ESF1, DPP3, POP1, RPL41, GCSH, AIP, TP53INP2, LCMT1, VPS16, RAB34, INTS3, ZNF638, LIN54, THAP11, TTC4, ATP5PF, IRF2BP2, MCM10,
PGGT1B, E4F1, NSRP1, NPFF, SERPING1, OSBPL7, TFIP11, TTF2, RNF168, FCHO2, ING1, PLEKHM1, RPAP2, TSG101, NCAN, PRELID1, RTN3, TRNAU1AP, ERP29, FAM220A, SMARCA4, MYRF, H3-3B, LAMTOR3, ZNF621,
OAS2, DHODH, HJURP, DDX19A, GFER, MDN1, GUSB, NADK2, UBR5, B4GALNT1, DDX1, FADS1, MED27, PDCL3, MED26, KDM1A, PRKCSH, TEDC2, CDIN1, CNOT11, TRPC4AP, ACTR1B, SOX10, NECAB3, PUS1,
APOLD1, SREK1IP1, SASS6, RER1, ITGAV, ABHD17A, FAM230A, SUPT5H, PRLH, FAM161A, TRIP13, ZNF236, C11orf24, CCDC180, TAF1A, PGM3, MRPL1, DAZAP1, DIDO1, HDAC8, ALG14, TAMM41, IDI1, MRPS35, KCNK16,
DCAF7, POLR3D, TMEM40, URM1, FADD, DND1, CCDC12, RASL10A, BAMBI, KRTAP5-11, ZNHIT6, ZC3HC1, UQCC2, RPS29, LCN10, HERC1, EIF4ENIF1, CDK2, CHMP2B, SNF8, MMS19, INAFM1, SMPD3, USP10, SEPTIN4,
UNC13D, SLC39A13, GET4, GTF3C4, NELFE, ARHGAP42, DDX47, TERF2, HNRNPA3, CYFIP1, NSMCE2, SEC13, XAB2, ERGIC3, PTP4A2, HOXD9, COX4I2, LRRC8E, STOML2, SDHA, RPAIN, EGR4, NGRN, OXCT1, DONSON,
TSLIG2, PIMREG, MED24, CCDC124, NFE2L2, NSD2, RARS1, MCM7, ORC5, RABGEF1, TMEM242, ACKR5, PI4KB, TSSK6, ZBTB12, VWCE, NASP, NOTCH2NLA, HOXC11, USP8, UMPS, GALNT5, NOC3L, DNAJB11, METTL23,
MRPL49, PLEKHG2, PISD, KCMF1, BCL6B, COG4, NFE2, MED8, FBXO11, TCTN1, NAIP, OR9G1, NDUFAF4, NAB2, MRGPRF, TFDP1, LARP1, CCDC59, HAPLN2, ZFC3H1, AMACR, KRT82, KIAA1143, DNAJA1, CACNB3,
RBSN, SEC61G, FICD, SIGMAR1, CTDP1, DMAC2, XTBD1, ASB6, ATF7, NOL8, COG1, LRRC46, DNASE2, MTERF4, COX7B, TGS1, ELMO2, CCDC174, MRRF, SRSF6, CENPQ, CAPZB, PFAS, WDR3, CHMP6,
SENP6, PTPN11, CHCHD5, SH3GL1, SLC25A48, SDHC, CTSV, FASTKD2, PFDN1, NSL1, TMOD1, EFNA3, DPH2, BAP1, EXOC7, RPS6KB2, SKP2, ARIH1, RBM27, ACHE, PTRH2, MRPL58, POLR3F, HSP90AB1, PRODH,
SLC17A8, BCL2L12, RAD51B, CORO1C, NPHP1, UNK, KDSR, MUC1, FASTKD5, PPFIA1, AC007431.1, HABP4, LRP5, PYM1, PLAAT4, DCAF15, CTBP1, UBE3D
